Organism: Homo sapiens
Source: Harmonizome dataset LINCS L1000 CMAP Chemical Perturbation Consensus Signatures
Set type: small molecule perturbation
Association: gene-small molecule associations by differential expression of gene following small molecule perturbation
Measurement: gene expression by L1000 assay

Increased expression (191):
ATP1A1 SERPINE2 ART1 CCND3 KDM2A RHBDF2 ENG SSBP3 JAK1 RELA ITGA10 PLOD1 YBX1 KDSR MEN1 STIM1 SERPINE1 MARK2 TESK1 NUDT3 SNRNP200 AQP1 TBC1D1 NUCLEOLIN DMPK
SLC7A5 BGN BLTP2 GFOD2 HDAC5 EFHD1 SERPINH1 LRP5 ARHGEF1 CYTH2 AKAP13 ARCN1 TRIP12 CPNE7 RCAN1 CARS1 ILRUN MAP2K3 SEC14L1 TTC3 APLP2 FLNB GNL2 SV2A RGS3
ALDOA YWHAZ SART1 SPAG9 PPP1R13L SF3B2 STEAP3 NFE2L1 EEIG1 EPHB3 ITPR3 CLK3 ZFP36 ATP6V0C ZNF862 PCK2 SLC3A2 HPX ASAP3 EMP1 CLSTN1 HK1 EMILIN1 PTDSS1 THY1
COL6A1 RETSAT FXR2 TGFB1 NDUFA10 AARS1 MYO1D DDR2 FTL DLG3 IVNS1ABP KCNG1 SUPT6H STXBP1 CDK2AP2 TSC22D3 NUDC SLC5A5 CHMP2A AMBN SNED1 CDK5R1 SF3B4 ASB6 COL6A3
PTPN14 ADIPOR1 PRRC2B GADD45A FCMR POTEKP RDH16 ALAS1 KIAA0513 CWC25 INHBA NBR1 GPX7 HECTD3 AZGP1 GRK2 TPST2 HSPA5 PORCN COL1A2 PBX2P1 PRPF8 B4GALT1 PLK3 PER1
LIF WASF2 DVL3 TSPO HIVEP3 CASR ADD2 ITM2A WIZ NUPR1 PLD3 CDH11 RAB3D FOXK2 ATP13A2 NFIL3 ITGA5 FOSB RBM39 SPTLC2 TATDN2 NXF1 EIF4H COL4A1 GYS1
ELK1 SYBU RALBP1 SRF GLUL KDM5B EIF4G1 MYO1B ZNF324 EPS8L2 ISYNA1 WHRN MAPT TUBG2 KLF4 CBL KDELR1 MAP3K11 LBH CYP1A2 HLA-B SLC29A2 GLOD4 PAPSS2 BTF3P11
AEBP1 COL1A1 PYGB HDLBP CLIP3 PPP2CB ITPKB EGR3 CTSD MAP1A BAG6 YKT6 SMPD1 FGD1 MAPKAPK2 AHCYL1

Decreased expression (303):
PYROXD1, TUBGCP3, NDUFB2-AS1, FERRY3, ATF1, YEATS4, PCCB, YARS2, LYRM1, MRPL46, NSMCE4A, MRPS11, MPHOSPH9, ING3, GINS3, AP5S1, PUDP, TTC23, ZWILCH, SHLD2, UPK3A, ZNF770, CSTF1, KIF18A, CKAP2,
FANCI, EXOG, CRLF2, CEP63, TMBIM4, COQ7, CEP295, BRCA2, SNUPN, NDE1, DET1, PLGRKT, ANGEL2, SESN1, BMP2K, NUP107, TUBGCP5, KRABD4, CUL5, COMMD4, STEEP1, HELLS, C2CD5, GLMN, NUBPL,
GNG10, KLK3, FAM13B, CCDC91, DCUN1D1, TRMO, PRIM1, ZNF140, TASP1, TIGAR, RBL1, BTBD1, CCNB2, GTPBP8, HEATR3, CEP152, NSL1, IQCH, PSG1, SNW1, POLE2, TTC12, IL15, MED27, FCF1,
FAABTP, PDHX, FIS1, ZSCAN5A, SRI, NUP37, STAG1, PARPBP, IL26, MRPL36, DENND5B, PDE4D, CIAPIN1, PLEKHA5, NUP54, DERA, DMAC2L, MAN2A2, ZNF236, XPA, ACTR8, TIMM17B, STEAP1B, PTCD1, KIF23,
CENPI, EOGT, GCFC2, FAM114A2, MTCL2, CADM1, NUDT6, SLC44A1, BORA, PMS1, CEP162, ZCCHC4, SAXO6, TIPIN, GPR157, BAG5, RXYLT1, ERH, ICE2, SOBP, PARP2, KLF5, CHMP6, PSMA4, DRC8,
SLC30A10, TRMT1L, INTS14, OIP5, ADAM3A, PART1, VPS13C, CEP135, HPRT1, JADE3, KAT6B, EFCAB11, ZCCHC10, PDCL, PFDN1, CDC7, SNAPC5, ZSCAN16, LEPROT, TRAIP, MID1, RECQL, LSM7, SHCBP1, SLC27A3,
MCMBP, FKBP3, POLD3, HOXA10, NDUFAF4, CNOT2, PDS5B, ORC5, PLK4, IL7, RAB20, THAP10, FAM174B, RTP4, MTR, GEMIN6, ZNF362, HTN1, PSMD7, COQ2, UBA3, CD96, GSTCD, KRAS, SMIM2,
STXBP6, RAD51AP1, TNFSF13B, NAA40, MRPL57, SLC35E3, HTN3, CNTLN, SNCAIP, NDUFB1, ZNF234, MRPL52, CDKN2C, CPLX2, TRIOBP, ZFX, MTNAP1, WARS2, MYO5C, BBIP1, TTC33, COX16, MGAT2, UQCR11, PPIC,
POLR3B, KLK2, PUS7L, CEP192, ATP11A, ERI2, NAE1, TAS2R10, ZNF292, CSTF2T, ABHD18, CDADC1, POLQ, NUP42, LSM6, NKAPD1, TIAM2, EXOSC2, MTF2, RAD51B, TAF5L, TRIP4, EXO5, ZNF33B, VRK1,
NDUFAF7, P2RY6, TSFM, ADAMTS5, ZNF652, SUV39H2, FAM174C, NME6, COMMD8, RTRAF, DUSP22, NUBP1, CERS4, SHCBP1L, CMTM6, KIF16B, TFEC, POP7, TUBBP5, PPCDC, IDO1, SNRNP35, NUDT13, NPAT, MELK,
SPATA7, MED7, MEIS2, CD80, EXOSC8, MAK, PFDN4, GPATCH2, RAD51, BMAL2, OLAH, R3HCC1L, CENPN, LCMT2, C5orf15, HAUS7, CGA, MORF4L1, PEX14, NETO2, AURKA, BBS4, TXNDC15, GIN1, CENPM,
GZMA, DDIT3, RMI1, DNAJC28, RNASEH2B, ATOX1, SULT1E1, HMMR, CASP8, FEN1, ELF2, CSF2RB, CEP350, TAF4, DNAJC16, MAGEC2, PSMB10, PSPC1, PDE3A, ATXN7, MNS1, SMC5, UNC45A, BRCA1, TIMM13,
BPNT1, ZNF184, ZBED8

Set: BRD-K31748787
